Organism: Homo sapiens
Source: Harmonizome dataset NIBR DRUG-seq U2OS MoA Box Gene Expression Profiles
Set type: drug perturbation
Association: gene-drug perturbation associations by differential expression of gene following drug perturbation
Measurement: gene expression by RNA-seq

Increased expression (722):
HSPA1A, UBC, CRYAB, MMP1, IL33R, EIF1, SERPINB2, HSPA6, FTL, PRR9, HSP90AB1, DNAJB1, SERPINH1, RPL37, RSL24D1, RPL23, RACK1, RPS13, SPINK1, FRG2, RPL38, ATP6V0D2, RPL31, TPT1, TMBIM6,
RPL9, RPL32, PSMB4, OCIAD2, HSP90AA1, RPS4X, MMP10, RPL12, AKR1C2, ATF4, RPS6, RPS24, RPL7, TIMP1, RPL19, NBEAL1, KRT6A, RPL4, UBA52, PSMB7, CD300LB, PFDN5, EEF1D, ATP13A5, MYCT1,
RPL26, HSPA1B, RPL27A, ZFAND2A, RPL15, CLU, RPS23, TMPRSS9, CXCL8, TAGLN3, RPL27, RPS20, HSPD1, UBB, CXCL3, HSPA8, SLC3A2, RPS21, RPS3A, DNAJA1, S100P, ATP6V0B, SRGN, EIF3H, FRG2B,
SQSTM1, RPL35, RPLP1, HSPB1, PRDX5, RPS2, PSMB1, EIF3L, GADD45B, COX6A1, CXXC1, RPS8, UPP1, RPS17, MMP3, BAG3, TM4SF1, HSPE1, DCDC2C, TCP1, CD44, RPLP2, ANXA1, IGFL2, PSMB3,
RPL7A, GADD45A, SESN2, KRT34, EEF1B2, NUPR1, RPS27A, RPL8, FKBP4, BTN3A3, GPN1, UFD1, PPP1R15A, PGF, FTH1, MRPL18, RPL36A-HNRNPH2, EEF1A1, ARHGAP40, YBX3, RNASE1, DDX5, EMC3, HLA-G, IL1A,
RPL5, NDRG1, RPS9, RPL34, RPL22, ZNF669, SOD1, ADM, GSTP1, SLC38A1, SLC2A3, WBP2, GSTO1, EIF3K, GLRX, SAR1A, NACA, HMOX1, RPL36, UNCX, RPS15A, TPSB2, HSPH1, HSBP1, RPL3,
ACTN2, GHITM, RPL30, RPL35A, NOP53, PTGS2, ESM1, COX7A2L, FOSB, ABCC9, HSPA5, PEA15, PSMD2, HERPUD1, ARF4, RPS18, NSA2, PUF60, NXF1, DNAJA4, RPL11, DNAH17, MAP1LC3B2, UXT, TMSB10,
XAGE1A, CACYBP, ALOXE3, RAET1L, GABARAPL1, GMNN, SLPI, PSMA3, NUDT21, SPANXD, CCL26, ATP5F1C, CD300A, GAST, CA2, HEY1, POMP, IER3, KISS1, DDIT3, YWHAB, RPL17-C18orf32, COX4I1, RPL29, SPANXB1,
SSR3, CD63, ATP6V1G1, DDIT4, NANS, UBE2D3, SGK1, AADAC, CLEC1B, SLIRP, METAP2, SH3BP5L, SAP18, NDUFC2, DUSP12, MAFF, ST13, SPANXA1, FDPS, VIM, PSMB2, NDUFB4, SLAMF9, ATF3, SLC7A5,
LSMEM1, PSMA2, DMRT1, CHST8, PHLDA2, SERF2, RPL14, FN1, HLA-A, CCT4, SNRPF, RND3, MFAP5, ARL9, MKNK2, HHIP, KRTAP21-2, LDHB, RPS10, RNF181, FOS, NPPC, MAP1LC3B, CCL3, CSTA,
BTG1, COX6B1, RPSA, RRN3, ABL2, DENND2C, SEC61G, MSN, ZNF221, HMGCS1, PSMA6, TRIB3, UBALD2, RPL18A, TSPYL2, FAU, CDO1, DYNLL2, PLAUR, XBP1, SLC25A5, RPS7, ABCG2, YPEL2, GDI1,
CCND2, NCF2, CT45A8, ZFAND5, PPP1R2, ULBP2, RPL39, SERP1, C1orf52, RGS2, SPANXA2, GLIPR1, SSR4, NGFR, SPRR2D, EIF4A1, PQBP1, RBM11, TIMP3, RPL13A, LPXN, TXNIP, ELOC, CNIH1, SUPT4H1,
ITGA2, ANTXR2, PLEKHB2, RBX1, ZC3H12A, ZNF622, RPL36AL, GAPDH, NAT8, BCL11B, PSMA5, RPL6, TRIM26, ZNF92, ZNF267, CPEB4, ZNF114, SCG5, POLR2C, ETV5, SSR2, EWSR1, FXYD5, RPS16, EIF3F,
LRRFIP1, CD55, COXFA4, PABPC1, RPS29, PTGES3, MAFG, FERMT3, MRPL21, DERL1, SLC2A14, TXNRD1, ATP5MC2, RPL28, ARMCX1, TRIB1, ZNF280A, NUCB1, PFDN2, PELO, CSF3, NOSIP, VDAC2, SLC25A6, EIF3M,
EIF5, KLHL15, CASP4, MYC, MXD1, MYLIP, QRFPR, RBM39, DHRS9, TNFRSF12A, OSER1, GPR137B, SNX3, AP4B1, RAB5C, ERGIC3, SNAI1, ATP1B2, DEDD2, RAB11A, SLC7A11, NIPAL1, SAMD4B, FLNC, ATG12,
NAA50, STK17A, SERPINE2, MMADHC, CD300C, MYL12B, AIMP2, ALDH2, UBL5, RC3H1, COX7C, MRPS6, INHBA, VASN, GTF2A2, ZSWIM6, MAP3K8, RBP4, TXN2, HSPB8, PPP1R2B, PSMC4, NDUFA6, TAX1BP1, SELENOW,
SLC25A3, NR4A1, PMAIP1, EAF1, TNFRSF10B, MRPL32, IL11, COL11A2, SH2B3, HIKESHI, DCLK1, TMEM87A, PI3, MLF1, COX6C, HSPA9, CSF2, CREBRF, SPCS3, RPL10A, CSNK2B, SOD2, SMOX, FEM1C, BRD2,
DNAJB9, MRPL13, DDX43, EIF5A2, SKP1, SNRPB2, YTHDC2, POFUT2, HIPK1, ZNF10, DNAJB6, GPATCH3, STMN4, B4GALNT3, EIF4G2, APOE, TOMM20, CLIC4, FABP5, ADIPOR1, FAM107B, RNASE7, RTN4, KRT16, WDR47,
YBX1, SLFN5, CAMLG, PPP2CA, HBA2, PLEKHH2, BSDC1, NME1-NME2, SUSD5, DEF8, ADAMTS17, GFPT2, PPY, TTC33, BDP1, DUSP5, TBX3, RIPK2, FUBP1, DSCAM, NXT2, SELENOK, MTHFD2, MIER1, SNRPD3,
CITED1, GGT1, CHMP5, INSIG1, ARRDC4, ATP1A4, YTHDF3, ARID4B, PRR13, MRPL45, B2M, MBOAT7, TMCO1, LOC102724428, GFPT1, ADGRG6, NUP58, PDHA1, CACNA2D4, ID2, DUSP10, CCT2, ASF1A, NDUFAB1, PSMC2,
BCL2L2-PABPN1, RYBP, BAMBI, PPP6C, EML2, FNIP1, RGS4, AP5Z1, PLOD1, CNOT2, LGMN, CCDC13, EMG1, ZNF790, GDF15, ATG14, BCAS2, PSG9, TMED7-TICAM2, UBAP1, SAAL1, NLGN3, EPS8, ZNF410, CCT3,
TNFRSF9, ERO1B, ATP6V0E1, IFI27, G0S2, NDUFAF1, RPS12, SLC26A11, BAG4, RAI2, AREG, NRIP3, KHDRBS3, SUMO1, ZFP36L1, VMP1, DHRS3, TMEM154, HLA-E, OLAH, TAF1C, TM4SF19, KLF10, PGM2L1, YPEL5,
PSMD11, BOLA3, GABPB2, CETP, EIF1B, NQO1, RPL21, UBE2A, OAS1, CYP4F3, UFM1, MRPL47, IL24, ACBD3, BLOC1S2, GDNF, CD68, SYF2, YRDC, GCLM, TMBIM1, DNAJB11, RPS11, PEAR1, CALN1,
GOLGA7B, GSTM3, CHGA, TXNL1, FTCD, TAF13, MED10, MRPS15, SGPP1, IL6R, FXR1, FAM241B, GSR, IGFBP7, PGK1, SBSN, MCTS1, RAB7A, MT1X, LY6K, STARD4, NFYA, GLRX3, NPTXR, COLEC11,
C1S, INO80D, CA8, CCDC148, MCFD2, MAD2L1BP, CERS6, SDE2, MMP9, ADRB2, MGST2, TRIML2, SLIT2, ATP5PD, VSIG2, RSRC2, ZNF275, DCAF6, ANKRD1, GOSR2, SREK1IP1, MRPS30, UBE2E1, NDUFA12, CEBPG,
GMPPA, TARDBP, LGALS3, FGF13, MDM2, BZW1, KLHL21, BTG3, CT45A5, LDLR, DEPDC7, RPS19, ASNS, HPCAL1, TSC22D3, SLC12A8, REEP5, DUSP2, RBIS, JAM3, SPTY2D1, PI4K2A, NKD1, NABP1, RNF4,
LRRC75A, PSMA1, AHCY, DGKI, STRIP2, OSGIN1, RTRAF, BCAP31, NKAP, ITPR1, TOB1, ADAMTS16, AFF4, DNAH10, HECTD2, TOX4, RDH12, NUDT4, SRP19, IL1RAP, YOD1, KITLG, ZNF106, PDLIM5, NEK1,
PHGDH, ACTR6, MRPS22, NSDHL, POTEF, ALG6, MBIP, U2AF1, HOXD1, SDCBP, SIRT1, PPP3R1, KIAA0753, SPRED3, SERINC1, KANSL1, PACC1, CT45A10, SLU7, PAX5, LSM3, CHORDC1, KLHDC8A, KRT33B, PPIB,
PLIN2, KDM5A, FRAS1, HDIP1, EGFL7, KLF5, DAZAP2, EIF3E, SH3BGRL3, GCH1, NACA2, DPM1, F11R, SMAGP, STYK1, CELF1, BID, EMP1, PSMD12, C12orf43, EEF2, ELOVL4

Decreased expression (1150):
DHRS2, DTYMK, CENPM, UBE2C, STMN1, TMSB4X, REXO2, COX8A, VPS72, LSM7, SRMS, RAB34, TRIP6, TFDP1, NDUFAF8, PTMA, SIVA1, TRAPPC1, TUBB, SF3B5, TPM1, MVP, RRM2, JPT1, LAMTOR4,
GPX1, AP1M2, BIRC5, HNRNPD, TOP2A, PMEPA1, LAGE3, MYL6, PDXK, CLPTM1L, CCDC85B, MRPL14, HYAL2, MYEOV, PDZD2, FIS1, DGCR6L, FES, CISD3, PCIF1, JUND, UQCC3, PDLIM1, ARF5, ANAPC11,
HAGHL, CDK4, CDCA4, FDXR, POLR2L, BCL7C, LMNA, PACSIN3, NAT14, GALE, POP7, GINS2, ATP5MC1, EDN2, MRPL12, ZDHHC12, RBFA, GSDMD, MRPL41, CENPX, TACC3, MAP7D1, AP2S1, FAM50A, METRN,
CRIP2, PRPF19, ATOX1, CTXN1, CAPNS1, HDGF, MRPS34, AURKB, NF2, NME3, SPPL2A, TSPO, DSN1, CALM2, MIEN1, MTLN, EEF1A2, VPS28, NT5DC2, JTB, PPM1G, MICOS13, MFAP2, SSNA1, DCXR,
C19orf81, MRPS11, KRT10, PLXNB2, ADGRE5, MARCKSL1, SHISA5, ZNF580, MCM3, BCAR1, PTGES2, ORAI2, AP2M1, SNX17, NHP2, RTL8C, ARL2, SDC1, F2R, ANP32A, PAQR4, NAA38, LRPAP1, COMMD4, YDJC,
FHL2, MKI67, FEN1, DPM3, ARL4C, LPCAT4, PHF19, PDLIM7, CNPY4, CBX2, PPDPF, SLC33A2, TBCD, DTD1, PGP, PPP1CA, CENPF, AFG3L2, A1BG, TUBG1, UQCR11, TRIOBP, MXD3, PDE4A, STUB1,
PLCB3, JPT2, CMTM3, CCDC167, GAS6, PTPRA, MICOS10, PAFAH1B3, PRPF8, MRPL57, POLA2, NT5C, POLR2I, MAGED1, GPC1, SAC3D1, SUN2, URGCP-MRPS24, AP1S1, MRPL30, MAPK12, MAF1, RPS14, CCDC80, CCDC9B,
GALK1, RNF187, TWF2, MCM6, OXLD1, CNDP2, ARHGEF39, IQSEC2, ACOT2, TK1, BOP1, AKR7A2, PTOV1, SMARCB1, CHD4, METTL26, CAMK1, MYDGF, MTFP1, PEX39, THY1, CDKN2C, SUV39H1, COL1A1, HMOX2,
ACOD1, NCAM1, SREBF1, NME4, POLR2F, KRT81, ASL, MCM5, SNRPB, CDK2AP2, EIF5AL1, LOXL1, COMTD1, TBCB, SLC29A1, ACAP1, MELK, PGRMC2, METRNL, TNNI3, SDR39U1, MPG, BEX3, ITGAE, ALOX5,
SNRPA, ARHGEF40, PXMP2, FIBP, PPP4C, DDAH2, FLOT1, NDN, TEDC2, HCFC1R1, NUDT8, INTS5, STX10, FARSA, NTHL1, CYB5A, TCF19, JPH3, TTF2, XRCC6, LACTB, TUBB4B, TNNT2, DDB2, PKM,
PHPT1, KRT80, POLR2J, CINP, C19orf25, RASSF7, TNNT1, NCKIPSD, POC1A, TSPAN4, MVB12A, MCM7, MOGS, TMEM238, THOP1, CD81, CHRAC1, PTPN18, BRICD5, CSE1L, GNG5, SMIM12, CIB1, PPP1R14B, UQCR10,
POLR2E, S100A2, USP5, PDLIM2, NDUFS7, SLC35B2, EXO5, DNAJC5, SAFB, NDUFV1, NENF, TIMM17B, C11orf71, CCNI, GSN, FAAP20, P3H4, LAYN, SUMO2, APOBEC3B, GABARAP, RTCB, MDK, MIB2, PFKP,
OST4, VKORC1, GUK1, SYNGR1, C11orf68, SCRN2, C1QTNF2, C1orf122, RABL6, ESYT1, ECHS1, DAG1, DDTL, ZMYND19, ZNF749, UCP2, ZNHIT1, NAGLU, DNAJC9, STK32C, MTHFD1, SLC22A17, CKB, FADS2, DYSF,
DHRS4, ABCB9, TAF6, IMPA2, NEURL1B, APRT, SYNPO, NDUFB10, RARA, POLR3K, YIF1A, CDCA3, USP22, MRPS26, RNF5, TMEM250, TMED9, TSEN34, PPP1R9B, SNRPN, TIMM13, KNOP1, FJX1, PPIE, SLC25A1,
NEDD8, TXNL4A, MPRIP, FBXO9, KIF20A, LOC112694756, FHOD1, ROGDI, TRIP10, CD70, ETHE1, ERI3, SPATA33, KEAP1, GSTM4, JMJD7-PLA2G4B, FADD, CSDC2, FXYD6-FXYD2, PMM1, E2F1, MTG1, SCAND1, FBXL15, BRAT1,
FBXO44, KLHDC3, GNAZ, NXT1, RGS19, MCRS1, PCLO, CNFN, SCO2, HNRNPAB, CHMP6, LAMA5, TADA3, DOHH, RNASEH2C, BCL2L12, FANCG, SLC29A2, SDHA, NREP, GEMIN4, TIMM8B, MAGED4B, RFC2, POLD2,
PYM1, CCS, EIF4E2, PAQR8, ROMO1, IPO4, NSMCE1, DNMT1, MAGEF1, SKA1, TELO2, TMEM160, TXNRD2, MEPCE, GAMT, QTGAL, PNMA1, THEM6, NPDC1, HES6, TREX1, ACOT1, ADI1, TLN1, IGSF9,
NCAPH2, ADCK5, GTF3A, PLEKHG3, DHRS4L2, CPNE1, AMIGO2, CAV1, HOXC6, CPSF4, NCAPD2, TAGLN, TCEAL4, AHNAK, NR2F6, TRMT5, TRIM28, AKR1B1, DCTPP1, MIMS2, TCEAL2, OGG1, GTPBP3, COX14, TRPC4AP,
IDH2, ESPL1, CSK, HDDC2, DGCR8, PPP1R13L, DNPH1, LOXL4, CDK1, PRAF2, NUDT16L1, DECR2, RUFY1, CUEDC1, TBC1D5, SELENOO, SYTL1, PHC2, CST3, LAPTM4B, IRF2BPL, PDCD7, SEPHS1, IMPDH1, EHBP1L1,
MECR, NLRX1, UCK2, INTS11, ACOT8, RUVBL1, VAMP5, BOK, SSH3, TRIM47, BRD3OS, COQ9, NUP62, POMT1, ANAPC5, SCLY, HSD17B10, LSM4, SERPINB6, LMNB2, HDLBP, VARS2, ACOT4, LSR, NDUFA13,
ANXA11, DDX19A, NTPCR, HDGFL2, TROAP, TRAF7, UBA1, PNMA6A, PARK7, ASF1B, SERBP1, C1orf198, GNPTAB, TMEM134, ATP5F1A, PYGO2, ADAR, ARPC1A, MIEF2, SDC3, PLEKHJ1, CD320, ZNF276, KIF4A, DLGAP5,
KTN1, IRAK1, TNS3, UQCC2, PKMYT1, NADK, MAP4K2, USP39, YWHAH, TXNDC5, PITPNM1, DNPEP, GLI2, NSD2, IKBKE, TCFL5, KIFC1, DNAAF5, NUBP2, ARLN, TMED4, KCNJ3, PHF12, ATP5F1D, SSC4D,
PRPF31, SNX5, EIF6, ZNF326, ASAH1, GET4, CENPA, NAB2, NT5C3B, TMEM141, KRT75, KIF2C, LRIG1, PMF1-BGLAP, CKAP4, RNASEH1, RPP25L, RING1, CKLF, RTL8A, TSTD1, ILK, MBLAC1, NAP1L4, ZNF395,
BABAM1, SEMA3B, PRR14, MCAM, ARF3, GPS1, PFN1, PRC1, KCNN4, CARHSP1, RABAC1, NEK6, SLC27A5, MYBL2, ATN1, DGAT2, C8orf58, PSMB5, MGAT4B, CYBC1, SRI, EXOC3, SMAD6, FUOM, MRPL54,
LGALS1, CIAO1, UBE2J2, GTPBP6, TMEM147, TMEM53, NCBP2AS2, POLE, N4BP1, ZBED11, POLR1A, ATAD3A, SSU72, TNIP2, CCT7, DCLRE1B, CNPPD1, ABHD16A, RMI2, RPS28, KLHL36, KRT8, B3GAT3, NDUFA2, HAUS7,
KPNB1, PIF1, RPS19BP1, PEX14, SNU13, RNASE12, PIH1D1, TKFC, UNC119B, KPTN, MAPKAPK2, PRXL2B, STK25, SLC25A37, HYLS1, TRAPPC4, GAS2L1, CHID1, ORAI1, MAB21L4, FOXP1, PIKFYVE, PTP4A3, C22orf39, NUDT15,
ARHGAP35, LSM10, HOXC10, TCF25, HOXC11, PSMC3, TIMELESS, TTLL12, CARD19, PRPF6, HOOK2, E4F1, NTMT1, AP1M1, NELFE, TPGS1, MRFAP1, TRAP1, ARPIN-AP3S2, THAP4, ARFIP2, UBAC1, SPTAN1, B9D1, FAM174C,
DDX54, CHMP4B, NINJ1, LMBR1, HSD17B4, LTBP4, ZFPL1, TRMU, ARVCF, VAMP2, FANCD2, POLM, FASTKD4, RAB26, SPSB2, DUSP28, TCEA2, PFKL, MYH10, EID2B, SCAF1, RNPEP, NIBAN2, QSOX2, ANP32B,
ITPA, FZD2, PELP1, DOK7, BLOC1S1, RUSC1, INTS9, MRPS16, CRABP2, PLSCR3, STARD8, MZT2A, PARVB, ID3, PRELID1, PAXX, ZNF747, DOCK2, SCAP, S100PBP, TPGS2, WDR46, COA1, RPUSD2, PLK1,
GAREM2, LSM2, TCP11L1, ACSF3, RAD9A, SNRNP70, TRIP13, ZNF404, ARFRP1, NDST1, NCAPD3, LYPD1, EBPL, LRRC14, DMAC1, RMND5B, COQ4, NXN, ZBED8L, VAMP8, C1orf53, RRP36, ZBTB42, NUSAP1, PLEC,
HRAS, EXOSC7, SUGP2, PARD6G, NDUFB7, NCAPH, PPP2R1A, INKA2, ARHGEF19, PSRC1, PLCG1, HIRIP3, GPR137, TMEM179B, RASA4B, ATP5MF, ACO1, PDAP1, CCDC24, RUNX2, C8orf82, HNRNPA0, CHCHD5, ZCCHC3, CXCL14,
CDCA5, DYNC1I2, ECH1, UBL4A, MPST, RPL22L1, SERTAD4, KCTD20, ECI1, SHCBP1, MKS1, TRAPPC9, KLF13, NIPSNAP1, PIGW, SDR42E1, CLEC11A, PBK, EID1, PPP1R26, ARMC6, FECH, MRPS18B, MAN1B1, VPS33B,
POLD4, ERCC2, SF3B3, SEMA4C, MVK, GNAI2, CLIC3, COMMD5, C19orf73, POLR2H, LRRN1, AXL, TMEM186, BLCAP, UROS, PUSL1, SNRNP25, PSORS1C1, MRPL20, SOX12, PPM1F, ELOVL1, MAGEA4, ARHGAP11A, SENP3,
NAXE, FSTL3, CKAP2L, CPA4, MRPL58, JADE1, PNKP, AKIP1, CORO1B, ZBTB22, FANCA, SLC66A2, NUCKS1, PHKB, PLCXD1, SEMA7A, AP5B1, C19orf33, THOC6, DBNL, DMAC2L, MOV10, RRAS, MANEAL, IRF2BP2,
L1CAM, ACYP2, TNRC18, XPO1, ANTKMT, FTSJ3, ANO2, AK1, S100A6, DPYSL3, PARP2, SPEG, SNX8, COMMD7, SEC14L2, CDCA2, ZSCAN29, COA4, TSEN54, ELAVL1, NIT1, TEDC1, CRADD, CKAP5, HMX2,
FZR1, CAVIN1, PDE7A, ITPKA, SYNGR3, UBTF, MOB3B, TRIM56, KCNH2, SSBP4, GRHPR, CROCC, SHOC1, IL31RA, TUSC2, CCNL2, FOXO6, SDSL, MFAP1, STAMBPL1, ACAA1, BTG2, NDUFA3, GSTZ1, NEUROD1,
BAX, RRP9, MICU1, KMT2E, SEPTIN8, ZMIZ1, SAMD11, TRIM27, DHCR7, TSPAN17, TMEM158, AMDHD2, RBM14-RBM4, ST3GAL5, TMEM109, CSTF1, AP2A1, IFITM3, CPSF1, EIF2AK4, PMPCA, TUBB6, TBC1D24, PRAG1, LAMTOR2,
RNF34, AMPD2, OBSL1, MAP2K5, ENO1, SH3RF3, EIF2B5, CCDC88B, HAPLN1, FBXO25, PROC, TMPO, CCNE1, CENPVL3, RBM10, UQCRC1, SLC25A10, NPM3, TTC23, FKBPL, RGMA, ELAC2, FAAP100, MYL9, NFKBIA,
FAM47E-STBD1, TK2, KIF22, IRF3, PARP1, KNSTRN, MAGEC1, PECR, HDDC3, NADK2, LDLRAD4, ICMT, EIF3B, ANAPC13, MZT2B, EFNA4, ZNF544, ALDH3B1, ACAP3, MANBA, INPP4B, GLI4, LBX2, VEZF1, WDR62,
TMEM106C, TRAIP, ADD1, KREMEN2, ABCB8, MPHOSPH9, EEPD1, ERG28, TMEM177, MEAK7, PCLAF, EMC9, TXNDC12, SLC75A1, SCRIB, SS18, FASN, RTL10, GNB1, TAGLN2, TRIAP1, MICALL2, SNAP47, KANK2, CCHCR1,
RNF103-CHMP3, FIBCD1, NDUFS2, HJURP, NFKBIE, JRK, TANK, SERTAD3, MYH9, SLC12A7, WDR13, ZXDB, GPM6A, FAHD2B, CD151, ST6GALNAC5, PNPLA6, BACE2, HTR1D, EZHIP, TP53I11, NFKB1, SPECC1L, FUZ, ANXA8L1,
VPS16, UBE2D4, TEAD2, FAM120C, PAF1, CHURC1-FNTB, SLC38A10, KIAA0232, AP4M1, AHNAK2, GMPPB, CADM4, OSBPL9, MAPK9, HRCT1, ELAC1, WNT11, PSMD8, ZNF500, NRM, DDI2, AGGF1, STRBP, DALRD3, ZDHHC4,
DEAF1, PI4KA, LINC02762, ACTR1B, ZNF593, SCX, TMEM185B, MED25, UQCRQ, CARD10, DMKN, SFXN2, HAUS8, NECTIN2, C1QL1, GIT1, EIF2S1, NDUFA7, FKBP1A, HNRNPA2B1, TARBP2, C2orf68, SLC61A1, DEPDC1B, CBY1,
ASXL1, ZCCHC24, SIX5, SYNGR2, ING5, PLAC8, SLC39A3, CMSS1, HACL2, TEX264, ARRB1, KDM1A, APLP1, TTC3, POLD1, EHD4, FOXS1, SCRN1, DAPK3, UNC13D, PCYT2, DNAJC8, AIG1, KRT7, COA3,
EPN1, TMEM271, HR, GPS2, PCSK1N, SHMT1, EXOC4, MID1IP1, LFNG, SDF2L1, VPS25, RXYLT1, RTL8B, MLST8, CYREN, MTSS2, XPO5, RAB15, DPEP3, CDCA8, YPEL1, UPF3A, TRAF4, RPS6KA1, CLUH,
IQSEC1, PCSK7, DTX2, MGRN1, KAT5, CDC25C, MOSPD3, HOXC13, SLC52A2, TIMCC, SMPD1, NANOS3, EFHD2, PFN2, TMEM219, CHAMP1, RPL37A, PHTF1, PRMT6, PIP4K2C, PINX1, JOSD2, TP53INP1, SMDT1, ANP32E

Set: AC-30-XU83_10uM
Dose=10uM, Bortezomib, Apoptosis Inducers;Proteasome Inhibitors;Proteasome inhibitor;Caspase 3 Activators;NF-kappaB (NFKB) Activation Inhibitors targeting CASP3, CTRB1, PSMA1, PSMA2, PSMA3, PSMA4, PSMA5, PSMA6, PSMA7, PSMB1, PSMB2, PSMB3, PSMB4, PSMB5, PSMB6, PSMB7, PSMB8, PSMB9, PSMB10, PSMC3, PSMC5, PSMD1, PSMD2, PSMD3, PSMD4, PSMD7, PSMD8, PSMD11, PSMD13, CTRC, PSMB11, PSMA8 (Novartis, 387447)
Link: https://pubchem.ncbi.nlm.nih.gov/compound/387447
